Organism: Homo sapiens
Source: Enrichr library L1000 Kinase and GPCR Perturbations
Set type: genes differentially expressed after knockdown, knockout, mutation or overexpression of the named gene
Resource: https://clue.io/

Up-regulated or higher (300):
AAMDC, AATF, ABHD18, ACKR4, ADAM15, AFDN-DT, AKAP11, AKAP12, ALDH8A1, ALPK1, AMZ2, ANAPC13, APPL1, ASB7, ATP11A, ATP8B3, ATRX, ATXN3L, BAIAP2, BAIAP3, BCL2A1, BMP6, BPNT1, BTC, C1GALT1C1,
C1orf50, C5AR2, C6orf15, CANT1, CAP1, CARS2, CASP6, CATR1, CBX7, CCDC144A, CDC42EP2, CDH9, CDX1, CDYL, CFAP46, CHPF2, CLIC1, CLINT1, CLK4, CLP1, CLUHP3, CNBP, COL6A2, COLEC11, CPLX2,
CPOX, CRTAM, CTNNB1, CTPS1, CUBN, CYP19A1, CYP2B7P, CYP4F2, DDC, DDIT4, DEGS1, DIAPH2-AS1, DMC1, DNAJC8, DNASE1, DOC2A, DPH5, DR1, DUSP4, EDDM3B, EFNB1, EIF1B, EMCN, ENOX1, EOLA1,
EPCIP, EPHB4, EXOSC4, FABP2, FABP4, FADS3, FAM174C, FAM224A, FASTKD4, FEZF2, FRK, GABRA4, GARRE1, GCM2, GFOD2, GFRA3, GK3, GMEB2, GNGT1, GPR135, GRID2, GTPBP10, H4C6, HBEGF, HEMK2,
HES2, HEXB, HIGD1A, HMGB3P1, HNRNPA3P1, HR44, HSD3B2, HSPA14, HSPA5, HTR6, HTR7P1, HUS1, ICAM2, IFNA8, IFT56, IGHV5-78, IL15, IL17A, IL18BP, IL2, IL4, INHA, KAZN, KCNV1, KLHL21,
KLHL36, KLRA1P, KNL1, LAMA1, LAMP2, LCOR, LENEP, LILRA5, LINC03124, LOC100130354, LOC100287483, LOC100505960, LOC1720, LOC57399, LOC647070, MACF1, MAD2L1BP, MAGEB4, MAT2A, MBTD1, MGC13053, MINDY3, MIS12, MLF1, MLLT10,
MLXIP, MMP25, MOS, MSH4, MTMR10, MTMR7, MTNR1A, MYEF2, MYF5, MYO7A, MYO7B, N4BP3, NAG18, NDUFA13, NDUFA5, NDUFAF4, NEDD8, NGRN, NHERF4, NLRP3, NPAP1, NPHP1, NPHS1, NPVF, NUDT7,
OAS3, OAZ1, OGA, OPN1SW, OR2B2, OR2W1, OR7E87P, OSER1, OSTM1, PAPOLB, PATJ, PCDH11X, PDE10A, PHF20L1, PIK3C2A, PITPNB, PLA2G1B, PLA2G2F, PLA2R1, PLAGL2, PLCH2, POLR1B, PPA1, PPIAL4A, PPP6R1,
PREX2, PRKG1, PRMT3, PRPS1L1, PSMA6, PUF60, PURG, RAB11FIP3, RAB3GAP2, RARS2, RBBP7, RGS7, RIOK2, RNF2, RNF32, RNF7, RNFT1, RORB, RPF1, RPL13, RPL18, RPL7A, RPL9, RPS15, RPS18,
RPS6KB2, RRP15, RUNDC3B, RXFP3, SAV1, SEC14L4, SEPHS2, SERPINA4, SIGLEC5, SIN3B, SIRT4, SLC10A1, SLC15A1, SLC25A28, SLC25A42, SLC2A11, SLC5A12, SLIT3, SNIP1, SNX3, SP110, SPAG6, SPEF1, SPHK1, SRCAP,
STAR, TAF1A, TAOK1, TAS2R1, TAS2R9, TESK2, TIGD6, TIMM8A, TLR8, TM2D1, TM4SF4, TMED5, TMEM156, TMEM242, TMOD2, TNFSF15, TRADD, TSGA10, TSNAX, UBE2K, UBL4A, UTP11, VAV3, VHL, WDR48,
WNT2B, XCR1, XPNPEP2, YRDC, YY1AP1, ZBED4, ZBP1, ZC3H15, ZFAND3, ZNF10, ZNF200, ZNF205-AS1, ZNF215, ZNF276, ZNF335, ZNF355P, ZNF391, ZNF471, ZNF484, ZNF552, ZNF654, ZNF675, ZNF749, ZNF839, ZPR1P1

Down-regulated or lower (300):
ABCC9 ACAD8 ACRV1 ADAM22 ADAM3A ADARB2 ADCY10 ADGRF1 AGK AHSG AIP AKR7A2 ALMS1 ALOX12 AMOT ANKRD34C ANKRD55 ANP32CP APBA1 APCS APH1A APOC4 AQR ARFGAP2 ARHGAP35
ARMCX6 ARR3 ASH2L ASIC1 ATP2C1 B4GALT7 BACE1 BCAN BCAP29 BLCAP BMP8A BRD7P3 BUB1 C22orf31 C22orf46P C2orf68 CABIN1 CADM4 CALM2 CARD8 CAT CCNA2 CDC25A CDK13 CDK14
CEBPZ CEP152 CEP250 CFAP74 CHRNA3 CLTA CNOT9 CNTLN COPZ1 CPS1-IT1 DAGLA DCAF15 DCAF7 DCAKD DCC DCLK2 DENND5B DHFR DHRS12 DMAC2 DNAH2 DPF1 DVL2 ECH1 ECSIT
EEA1 EML3 ETV2 FBXO5 FKBP15 GDNF GFRA4 GLE1 GOLGA2P5 GOSR2 GPATCH4 GPR31 GPR45 GRIA4 GSTCD GTF2A2 GTF2I GTF3C2 H2AX H3-4 H4C13 HAAO HADHA HAUS5 HMGCS1
HMMR HNF1A HNF4A HNRNPUL2 HTR7 IFNA6 IL22 INTS13 IQCE IQCH IQSEC3 IRGC KANK1 KCNA4 KCNC3 KCNJ14 KIAA0586 KIF15 KIF18B KLF7 KRT24 KRT76 KRT84 LGALS14 LMNB1
LOC100129648 LOC100130741 LOC100287590 LOC646934 LOC79999 MAP6D1 MAP7D3 MAPK8 MAPK8IP1 MAPKAP1 MBD3 MBL1P MCM2 MCM3 MED13 MED14 METRN MIF MPP2 MPPED2 MTHFSD MTSS2 MUC8 MUL1 MYH14
NABP2 NASP NCAPH NCKAP1L NDUFS7 NEFH NEK1 NFS1 NMBR NMT1 NMT2 NOS1 NPDC1 NPIPB3 NPTXR NSD2 NSL1 NUDCD3 NUP107 NUP188 NUP85 NUP88 NYX OBP2A OGFOD3
OR11A1 OR1F1 OR2F2 OR5I1 PAH PBX2 PCBP1 PCDHA5 PCNA PDK2 PDS5A PEX1 PEX6 PFKFB2 PHF24 PHTF2 PIN1P1 PLA2G6 PLEKHH3 PLK4 PPM1G PPP1R8 PPP2R5E PPP4R4 PRAMEF12
PRDM16 PRKG2 PRORP PTGDR2 PUS1 PUS7L PVR PVT1 RAB23 RAB5B RAD51 RALY RBL1 RBM12 RBM42 RC3H2 REG1CP RGSL1 RMI1 RNF220 RNPEPL1 RPA1 RPL22 RPS24 RPS3A
RRM1 RRP1B RTF2 RUVBL1 SASH1 SCYL2 SEC23B SEMA3D SHOX2 SIGLEC6 SIK2 SIX1 SLC12A4 SLC16A3 SLC22A17 SLC28A3 SLC38A3 SMAD6 SMG6 SMU1 SNAPC3 SOX12 SOX15 SOX5 SPOP
SRR SSUH2 STARD8 SUCLG1 SUMO2 SYT12 TADA3 TAF5 TAF6L TAOK3 TAS2R13 TAS2R14 TBC1D10B TBX1 TBX21 TBX6 TBXAS1 TEX28 TFAM TFDP3 THOC6 TMA16 TMEM97 TNKS TNS3
TRAF3IP3 TRAPPC12 TREH TREML2 TRPC7 TRPM8 TSHR TSPY1 TTTY14 TUBGCP3 TUFT1 UBXN1 USP33 VWA7 WDR77 ZCCHC4 ZFR2 ZKSCAN1 ZNF280B ZNF3 ZNF426 ZNF442 ZNF444 ZNF473 ZNF507

Gene set: KSR2 knockdown 96h MCF7
